# Rimonabant_SW 1271

Organism: Homo sapiens
Source: Harmonizome dataset Tahoe Therapeutics Tahoe 100M Perturbation Atlas
Set type: drug perturbation
Association: gene-drug perturbation associations by differential expression of gene following drug perturbation
Measurement: gene expression by RNA-seq

Rimonabant perturbation in SW 1271 cell line (Tahoe Therapeutics)

Increased expression (100):
- ZSWIM6 (zinc finger SWIM-type containing 6)
- SMAD3 (SMAD family member 3)
- CD44 (CD44 molecule (IN blood group))
- OSMR (oncostatin M receptor)
- IGFBP3 (insulin like growth factor binding protein 3)
- SLC38A2 (solute carrier family 38 member 2)
- INTS6 (integrator complex subunit 6)
- CRIM1 (cysteine rich transmembrane BMP regulator 1)
- MYH9 (myosin heavy chain 9)
- HMGA2 (high mobility group AT-hook 2)
- FLNB (filamin B)
- FLNA (filamin A)
- FMNL2 (formin like 2)
- ITGB1 (integrin subunit beta 1)
- PMEPA1 (prostate transmembrane protein, androgen induced 1)
- TBC1D8 (TBC1 domain family member 8)
- RALY (RALY heterogeneous nuclear ribonucleoprotein)
- MACF1 (microtubule actin crosslinking factor 1)
- AKAP13 (A-kinase anchoring protein 13)
- ITGA3 (integrin subunit alpha 3)
- PITPNC1 (phosphatidylinositol transfer protein cytoplasmic 1)
- ACTG1 (actin gamma 1)
- PRKCA (protein kinase C alpha)
- LPP (LIM domain containing preferred translocation partner in lipoma)
- MICAL2 (microtubule associated monooxygenase, calponin and LIM domain containing 2)
- MBNL2 (muscleblind like splicing regulator 2)
- BCAR3 (BCAR3 adaptor protein, NSP family member)
- PDE8A (phosphodiesterase 8A)
- LDHA (lactate dehydrogenase A)
- SCFD1 (sec1 family domain containing 1)
- BICD1 (BICD cargo adaptor 1)
- LAMA5 (laminin subunit alpha 5)
- UACA (uveal autoantigen with coiled-coil domains and ankyrin repeats)
- NT5E (5'-nucleotidase ecto)
- PLEC (plectin)
- DIAPH1 (diaphanous related formin 1)
- RNF213 (ring finger protein 213)
- PHLDB2 (pleckstrin homology like domain family B member 2)
- CAPRIN2 (caprin family member 2)
- DCBLD2 (discoidin, CUB and LCCL domain containing 2)
- AHNAK2 (AHNAK nucleoprotein 2)
- AHNAK (AHNAK nucleoprotein)
- MYO9B (myosin IXB)
- ITGB4 (integrin subunit beta 4)
- IGF2BP3 (insulin like growth factor 2 mRNA binding protein 3)
- TEAD1 (TEA domain transcription factor 1)
- WWC1 (WW and C2 domain containing 1)
- AREG (amphiregulin)
- THSD4 (thrombospondin type 1 domain containing 4)
- HPCAL1 (hippocalcin like 1)
- DLGAP4 (DLG associated protein 4)
- NPAS2 (neuronal PAS domain protein 2)
- SEMA3C (semaphorin 3C)
- ASAP2 (ArfGAP with SH3 domain, ankyrin repeat and PH domain 2)
- DNER (delta/notch like EGF repeat containing)
- SPTAN1 (spectrin alpha, non-erythrocytic 1)
- PALM2AKAP2 (PALM2 and AKAP2 fusion)
- GOLGB1 (golgin B1)
- CMIP (c-Maf inducing protein)
- EPAS1 (endothelial PAS domain protein 1)
- SEPTIN9 (septin 9)
- WWTR1 (WW domain containing transcription regulator 1)
- DYNC1H1 (dynein cytoplasmic 1 heavy chain 1)
- PRG2 (proteoglycan 2, pro eosinophil major basic protein)
- CDK12 (cyclin dependent kinase 12)
- CEP250 (centrosomal protein 250)
- PDE4D (phosphodiesterase 4D)
- ITGB5 (integrin subunit beta 5)
- AGAP1 (ArfGAP with GTPase domain, ankyrin repeat and PH domain 1)
- CAB39 (calcium binding protein 39)
- ABR (ABR activator of RhoGEF and GTPase)
- DGKD (diacylglycerol kinase delta)
- HBEGF (heparin binding EGF like growth factor)
- PDHX (pyruvate dehydrogenase complex component X)
- FAF2 (Fas associated factor family member 2)
- LMO7 (LIM domain 7)
- PRKCE (protein kinase C epsilon)
- NUMA1 (nuclear mitotic apparatus protein 1)
- DENND5B (DENN domain containing 5B)
- RAB28 (RAB28, member RAS oncogene family)
- SFPQ (splicing factor proline and glutamine rich)
- DSCAM (DS cell adhesion molecule)
- ZMYM4 (zinc finger MYM-type containing 4)
- MCL1 (MCL1 apoptosis regulator, BCL2 family member)
- YWHAE (tyrosine 3-monooxygenase/tryptophan 5-monooxygenase activation protein epsilon)
- SMURF2 (SMAD specific E3 ubiquitin protein ligase 2)
- MAFK (MAF bZIP transcription factor K)
- PCNX2 (pecanex 2)
- STEAP3 (STEAP3 metalloreductase)
- MBD5 (methyl-CpG binding domain protein 5)
- DOCK1 (dedicator of cytokinesis 1)
- TNRC18 (trinucleotide repeat containing 18)
- TTC28 (tetratricopeptide repeat domain 28)
- SIK3 (SIK family kinase 3)
- STIP1 (stress induced phosphoprotein 1)
- PTK2 (protein tyrosine kinase 2)
- ASAP1 (ArfGAP with SH3 domain, ankyrin repeat and PH domain 1)
- ATP13A3 (ATPase 13A3)
- PANK3 (pantothenate kinase 3)
- TXNIP (thioredoxin interacting protein)

Decreased expression (100):
- TAF1D (TATA-box binding protein associated factor, RNA polymerase I subunit D)
- GAPDH (glyceraldehyde-3-phosphate dehydrogenase)
- RPLP1 (ribosomal protein lateral stalk subunit P1)
- PLOD2 (procollagen-lysine,2-oxoglutarate 5-dioxygenase 2)
- BIRC3 (baculoviral IAP repeat containing 3)
- SPAG9 (sperm associated antigen 9)
- PTMA (prothymosin alpha)
- PNISR (PNN interacting serine and arginine rich protein)
- EIF2S2 (eukaryotic translation initiation factor 2 subunit beta)
- ZC3HAV1 (zinc finger CCCH-type containing, antiviral 1)
- SOD2 (superoxide dismutase 2)
- ZMYND8 (zinc finger MYND-type containing 8)
- NUP58 (nucleoporin 58)
- SERPINE2 (serpin family E member 2)
- SNX14 (sorting nexin 14)
- IER3 (immediate early response 3)
- FTH1 (ferritin heavy chain 1)
- TPT1 (tumor protein, translationally-controlled 1)
- ERC2 (ELKS/RAB6-interacting/CAST family member 2)
- CANX (calnexin)
- SMC4 (structural maintenance of chromosomes 4)
- ERO1A (endoplasmic reticulum oxidoreductase 1 alpha)
- BIRC6 (baculoviral IAP repeat containing 6)
- RBPJ (recombination signal binding protein for immunoglobulin kappa J region)
- RACK1 (receptor for activated C kinase 1)
- WAC (WW domain containing adaptor with coiled-coil)
- UGCG (UDP-glucose ceramide glucosyltransferase)
- RSRC2 (arginine and serine rich coiled-coil 2)
- HELZ (helicase with zinc finger)
- MATR3 (matrin 3)
- RPL35A (ribosomal protein L35a)
- FNDC3A (fibronectin type III domain containing 3A)
- ASXL1 (ASXL transcriptional regulator 1)
- GPC6 (glypican 6)
- OGA (O-GlcNAcase)
- SETD5 (SET domain containing 5)
- KCNMA1 (potassium calcium-activated channel subfamily M alpha 1)
- FXR1 (FMR1 autosomal homolog 1)
- RAB7A (RAB7A, member RAS oncogene family)
- REV3L (REV3 like, DNA directed polymerase zeta catalytic subunit)
- RPS25 (ribosomal protein S25)
- RBM39 (RNA binding motif protein 39)
- P4HA1 (prolyl 4-hydroxylase subunit alpha 1)
- FNDC3B (fibronectin type III domain containing 3B)
- GOLGA4 (golgin A4)
- RB1CC1 (RB1 inducible coiled-coil 1)
- BTG1 (BTG anti-proliferation factor 1)
- TNPO1 (transportin 1)
- SDC4 (syndecan 4)
- MT2A (metallothionein 2A)
- HSPA9 (heat shock protein family A (Hsp70) member 9)
- NAP1L1 (nucleosome assembly protein 1 like 1)
- CXCL8 (C-X-C motif chemokine ligand 8)
- NUCKS1 (nuclear casein kinase and cyclin dependent kinase substrate 1)
- NAMPT (nicotinamide phosphoribosyltransferase)
- CWF19L2 (CWF19 like cell cycle control factor 2)
- GNAQ (G protein subunit alpha q)
- HSP90AA1 (heat shock protein 90 alpha family class A member 1)
- DTNA (dystrobrevin alpha)
- WTAP (WT1 associated protein)
- MARCHF6 (membrane associated ring-CH-type finger 6)
- TAF15 (TATA-box binding protein associated factor 15)
- SLC2A3 (solute carrier family 2 member 3)
- PNRC1 (proline rich nuclear receptor coactivator 1)
- SMAP1 (small ArfGAP 1)
- RPS6 (ribosomal protein S6)
- ZNF292 (zinc finger protein 292)
- USP3 (ubiquitin specific peptidase 3)
- GOLT1B (golgi transport 1B)
- MCTP1 (multiple C2 and transmembrane domain containing 1)
- WDR45B (WD repeat domain 45B)
- TRPM7 (transient receptor potential cation channel subfamily M member 7)
- PJA2 (praja ring finger ubiquitin ligase 2)
- KMT2E (lysine methyltransferase 2E (inactive))
- CNOT2 (CCR4-NOT transcription complex subunit 2)
- POLR2A (RNA polymerase II subunit A)
- CBFA2T2 (CBFA2/RUNX1 partner transcriptional co-repressor 2)
- LRCH3 (leucine rich repeats and calponin homology domain containing 3)
- BDP1 (BDP1 general transcription factor IIIB subunit)
- RTN4 (reticulon 4)
- IFIT2 (interferon induced protein with tetratricopeptide repeats 2)
- ARF1 (ARF GTPase 1)
- OASL (2'-5'-oligoadenylate synthetase like)
- BCAS3 (BCAS3 microtubule associated cell migration factor)
- RICTOR (RPTOR independent companion of MTOR complex 2)
- WBP11 (WW domain binding protein 11)
- RAB2A (RAB2A, member RAS oncogene family)
- ZBTB10 (zinc finger and BTB domain containing 10)
- PMAIP1 (phorbol-12-myristate-13-acetate-induced protein 1)
- CDK6 (cyclin dependent kinase 6)
- TPM4 (tropomyosin 4)
- CAPN7 (calpain 7)
- ZNF638 (zinc finger protein 638)
- NDRG1 (N-myc downstream regulated 1)
- STARD4 (StAR related lipid transfer domain containing 4)
- GLO1 (glyoxalase I)
- MARK3 (microtubule affinity regulating kinase 3)
- CALM2 (calmodulin 2)
- HSPA5 (heat shock protein family A (Hsp70) member 5)
- PTPN12 (protein tyrosine phosphatase non-receptor type 12)
